# IGF1R.INSR.INSRR CPC006 MCF7 24H:BRD-K08589866-001-01-0:10

Organism: Homo sapiens
Source: KEA3, L1000FWD kinase drug targets library
Content: genes that change under drugs that target the kinase (L1000)

Genes (447):
AADAC ABCA8 ABCC2 ABCC3 ABHD4 ABLIM1 ACAA2 ADGRA3 ADGRG6 ADH1B AHCYL1 AHR AKR1B1 AKR1B10 AKR1C1 AKR1C2 AKR1C3 AKR7A2 AKT3 ALDH1A2 ALDH2 ALDH3A1 ALDH3A2 ALDH5A1 ALDOC
AMIGO2 ANXA3 APEX1 APH1A ARHGEF2 ARL1 ARL4A ARL4C ARMCX3 ARMCX6 ASB13 ASNS ATP6V0B ATP6V0E2 ATP8B4 AUTS2 BAD BAMBI BAX BEX1 BICD1 BMP4 BPHL BST2 C1R
C1S CA2 CABYR CALML4 CARS1 CBR3 CCL13 CCL18 CCNB2 CD36 CD40 CD52 CDC42BPA CDK2AP2 CDKN1A CEBPG CEMIP CES1 CHAC1 CHI3L2 CHMP4A CKAP4 CLC CLCA2 CLGN
CLIC3 CLIC4 CLU CNPY3 COL13A1 COL3A1 COL6A2 COL9A3 COQ8A CORO1C CP CRIP1 CSF1R CSRP1 CSRP2 CST6 CSTA CTAG2 CXADR CXCL14 CYFIP2 CYP1A1 CYP1B1 CYP4F11 DDAH2
DDIT3 DDX3Y DICER1 DLD DLG3 DLK1 DNAJC1 DNAJC12 DPYSL2 DTNA E2F2 ECM2 EHF EIF2D EIF4A1 EIF5B ENO2 ENPP4 EPS8L2 FABP4 FAM50A FGF9 FNBP1 FOLR1 FOSL2
FOXF1 FOXG1 FOXN3 FOXO4 FSD1 FYB1 FZD7 G0S2 GALC GALNT1 GAREM1 GATA3 GBP1 GBP2 GCA GCHFR GCLC GCLM GDI1 GEMIN4 GFPT1 GHR GINS1 GLUL GNAS
GOLGA8B GPC4 GPER1 GPNMB GPRC5B GPX2 GSTA1 GSTM1 GSTM2 GZMB HACD1 HBB HBD HCAR3 HERC6 HIGD1A HMGCS1 HMOX1 HPRT1 HSP90B1 HSPA1A HSPA2 HSPB8 HYOU1 ID1
IFI27 IFI30 IFI44 IFIT1 IFITM1 IFITM3 IGF1R IGFBP2 IGHD IGHM IGKC IGKV1-5 IGKV4-1 IGL IGLJ3 IGLV2-23 IKZF1 IL32 IL33R INSR IRS2 ISG15 ISG20 ITGB2 ITM2C
ITPKB KCNMB1 KCTD3 KCTD5 KDM4B KDM5D KDSR KIF5C KIZ KLF4 KLHDC3 KRT13 KRT14 KRT15 KRT16 KRT17 KRT23 KRT5 LAGE3 LAMP3 LGALS3 LGALS3BP LMCD1 LPAR1 LPIN2
LPL LRIF1 LRRFIP1 LSM5 LXN LY75 MAGEA1 MAGEA12 MAGEA3 MAGEA5P MAGEA6 MALL MANF MAOA MAOB MAP7 MARCHF6 MARS1 MATN2 MBP MCM2 MCM3 MCM5 MCM6 MCOLN1
ME1 ME2 MEIS2 MET MME MMP7 MTMR1 MTUS1 MUC1 MUC4 MX1 MXI1 MXRA7 MYBPC1 MYC MYLK NAMPT NAPG NAT1 NDN NEFH NEFL NEFM NEK9 NES
NFIL3 NIBAN1 NID1 NME4 NPIPB3 NQO1 NR0B1 NRCAM NRGN NUCB2 OAS1 OBSL1 OPN3 ORAI2 OSBPL10 P2RY14 PAK1 PAK4 PALLD PCK1 PCK2 PCNA PDCD4 PDGFD PDLIM3
PDXK PERP PEX6 PHGDH PIK3R1 PIR PLAAT3 PLBD1 PLCB1 PLCB3 PLIN1 PLIN2 PLN PLOD2 PLTP PLXNA3 PNMA2 POLI PPL PRKACB PRKAR2B PRPS2 PSAT1 PTPRO R3HDM1
RAP1B RAP1GAP RBKS RBP4 RGS13 RHOB RHOBTB3 RHOQ RIN2 RNF144A RNF167 RNF6 RPL22 RPS11 RPS6KA2 RRAS2 RTN1 RUBCNL RYBP S100A2 SAMD4A SCCPDH SCEL SEC14L1 SELENBP1
SEMA3C SEPTIN11 SERPINA3 SETD6 SFRP4 SGK1 SH3YL1 SHOC2 SIAH2 SLC25A14 SLC26A2 SLC39A6 SLC6A14 SLPI SMAD3 SNAI2 SOCS1 SOCS6 SOD2 SORD SORL1 SOSTDC1 SOX11 SOX4 SPARCL1
SPART SPINK5 SPINT2 SPRR1B SPRY2 SQSTM1 SRD5A1 SRP54 SRSF5 SSPN SSX1 ST14 ST3GAL6 STAR STK10 STK26 STON1 SUCLA2 SVIL SYNM TAGLN2 TBX3 TCL1A TFPI TGFA
THAP11 THBS1 TIMM22 TIPARP TKT TLE2 TMEM14A TMEM45A TMEM47 TMEM97 TMSB15A TNFRSF1A TNPO1 TRIB2 TRIM16 TRIM9 TRPS1 TSC22D3 TSKU TSPAN6 TSPAN7 TTLL12 TWF2 TXNDC9 TXNL1
TXNRD1 UBE2S UBL4A UGCG UGDH UPF3B USP15 VAMP1 VAT1 VAV3 VBP1 VPS4B VTCN1 WDR7 WIF1 WT1 WWTR1 YARS1 ZBTB20 ZC3H14 ZNF24 ZNF292
